Set: LJP008 HA1E 24H-I-BET151-10
Species: Homo sapiens
Database: Enrichr library LINCS L1000 Chem Pert
Set type: genes differentially expressed after treatment with a drug or compound
Resource: https://clue.io/

Up-regulated or higher (138):
- TENT5A (terminal nucleotidyltransferase 5A)
- AKR7A2 (aldo-keto reductase family 7 member A2)
- HEBP1 (heme binding protein 1)
- PSIP1 (PC4 and SRSF1 interacting protein 1)
- H2BC21 (H2B clustered histone 21)
- TXNRD1 (thioredoxin reductase 1)
- ADCY9 (adenylate cyclase 9)
- CYFIP2 (cytoplasmic FMR1 interacting protein 2)
- RGS2 (regulator of G protein signaling 2)
- ABCG1 (ATP binding cassette subfamily G member 1)
- GEM (GTP binding protein overexpressed in skeletal muscle)
- POR (cytochrome p450 oxidoreductase)
- RPS4Y1 (ribosomal protein S4 Y-linked 1)
- GNB5 (G protein subunit beta 5)
- RPS6KA5 (ribosomal protein S6 kinase A5)
- H2BC12 (H2B clustered histone 12)
- CLEC3B (C-type lectin domain family 3 member B)
- CARMIL1 (capping protein regulator and myosin 1 linker 1)
- H2BC12L (H2B clustered histone 12 like)
- HDAC1 (histone deacetylase 1)
- CXADR (CXADR cell adhesion molecule)
- GAGE3
- PNKP (polynucleotide kinase 3'-phosphatase)
- GSTM3 (glutathione S-transferase mu 3)
- MTUS1 (microtubule associated scaffold protein 1)
- ZFP36 (ZFP36 zinc finger CCCH-type)
- FABP4 (fatty acid binding protein 4)
- GDF15 (growth differentiation factor 15)
- PEG10 (paternally expressed 10)
- INSR (insulin receptor)
- TMC5 (transmembrane channel like 5)
- HOXA10 (homeobox A10)
- DAG1 (dystroglycan 1)
- SCGB2A1 (secretoglobin family 2A member 1)
- ATF3 (activating transcription factor 3)
- HAL (histidine ammonia-lyase)
- ZBTB35 (zinc finger and BTB domain containing 35)
- PRKAR2B (protein kinase cAMP-dependent type II regulatory subunit beta)
- SULT1A1 (sulfotransferase family 1A member 1)
- TNPO3 (transportin 3)
- NR4A2 (nuclear receptor subfamily 4 group A member 2)
- GULP1 (GULP PTB domain containing engulfment adaptor 1)
- SESN1 (sestrin 1)
- SRPX (sushi repeat containing protein X-linked)
- RBM47 (RNA binding motif protein 47)
- BLNK (B cell linker)
- DEGS1 (delta 4-desaturase, sphingolipid 1)
- DSP (desmoplakin)
- TGFBR3 (transforming growth factor beta receptor 3)
- BPHL (biphenyl hydrolase like)
- AP3D1 (adaptor related protein complex 3 subunit delta 1)
- METRN (meteorin, glial cell differentiation regulator)
- SQSTM1 (sequestosome 1)
- PDPK1 (3-phosphoinositide dependent protein kinase 1)
- AKR1C2 (aldo-keto reductase family 1 member C2)
- STXBP1 (syntaxin binding protein 1)
- MAF (MAF bZIP transcription factor)
- SCNN1A (sodium channel epithelial 1 subunit alpha)
- H2AC6 (H2A clustered histone 6)
- MYO6 (myosin VI)
- NID1 (nidogen 1)
- MKNK2 (MAPK interacting serine/threonine kinase 2)
- EPHX1 (epoxide hydrolase 1)
- PRAF2 (PRA1 domain family member 2)
- AKR1C3 (aldo-keto reductase family 1 member C3)
- IMPA2 (inositol monophosphatase 2)
- TIAM1 (TIAM Rac1 associated GEF 1)
- PLCG2 (phospholipase C gamma 2)
- ID1 (inhibitor of DNA binding 1)
- CLU (clusterin)
- SHTN1 (shootin 1)
- THOC2 (THO complex subunit 2)
- SELENOP (selenoprotein P)
- CCNG2 (cyclin G2)
- KLF4 (KLF transcription factor 4)
- HHEX (hematopoietically expressed homeobox)
- ATP5IF1 (ATP synthase inhibitory factor subunit 1)
- ABCC3 (ATP binding cassette subfamily C member 3)
- CDKN1A (cyclin dependent kinase inhibitor 1A)
- LAPTM4B (lysosomal protein transmembrane 4 beta)
- HOXA5 (homeobox A5)
- ASMTL (acetylserotonin O-methyltransferase like)
- MAN1C1 (mannosidase alpha class 1C member 1)
- KCTD12 (potassium channel tetramerization domain containing 12)
- SNN (stannin)
- PDCD4 (programmed cell death 4)
- BRD4 (bromodomain containing 4)
- ZNF331 (zinc finger protein 331)
- ANKRD11 (ankyrin repeat domain 11)
- VNN1 (vanin 1)
- DYRK3 (dual specificity tyrosine phosphorylation regulated kinase 3)
- NQO1 (NAD(P)H quinone dehydrogenase 1)
- PELI2 (pellino E3 ubiquitin protein ligase family member 2)
- FYN (FYN proto-oncogene, Src family tyrosine kinase)
- H2BC7 (H2B clustered histone 7)
- FGL1 (fibrinogen like 1)
- PTP4A1 (protein tyrosine phosphatase 4A1)
- FCGBP (Fc gamma binding protein)
- C14orf132 (chromosome 14 open reading frame 132)
- ISYNA1 (inositol-3-phosphate synthase 1)
- AKR1C1 (aldo-keto reductase family 1 member C1)
- TOB1 (transducer of ERBB2, 1)
- TACC2 (transforming acidic coiled-coil containing protein 2)
- H2BC4 (H2B clustered histone 4)
- BAMBI (BMP and activin membrane bound inhibitor)
- OSR2 (odd-skipped related transciption factor 2)
- FGA (fibrinogen alpha chain)
- GATA3 (GATA binding protein 3)
- PTGDS (prostaglandin D2 synthase)
- KIF2C (kinesin family member 2C)
- EDNRB (endothelin receptor type B)
- FOSB (FosB proto-oncogene, AP-1 transcription factor subunit)
- H4C3 (H4 clustered histone 3)
- ADI1 (acireductone dioxygenase 1)
- ZFP36L2 (ZFP36 like 2 zinc finger CCCH-type)
- H1-2 (H1.2 linker histone, cluster member)
- GGA2 (golgi associated, gamma adaptin ear containing, ARF binding protein 2)
- BTG2 (BTG anti-proliferation factor 2)
- PRDX1 (peroxiredoxin 1)
- AKR1B10 (aldo-keto reductase family 1 member B10)
- CPT1A (carnitine palmitoyltransferase 1A)
- CPNE3 (copine 3)
- SAT1 (spermidine/spermine N1-acetyltransferase 1)
- IFI6 (interferon alpha inducible protein 6)
- TFRC (transferrin receptor)
- HERC5 (HECT and RLD domain containing E3 ubiquitin protein ligase 5)
- G6PD (glucose-6-phosphate dehydrogenase)
- WFS1 (wolframin ER transmembrane glycoprotein)
- NTS (neurotensin)
- PLPP3 (phospholipid phosphatase 3)
- TBC1D8 (TBC1 domain family member 8)
- TPD52L1 (TPD52 like 1)
- CD36 (CD36 molecule (CD36 blood group))
- RPS6KA1 (ribosomal protein S6 kinase A1)
- ELP1 (elongator acetyltransferase complex subunit 1)
- COL14A1 (collagen type XIV alpha 1 chain)
- ADH1B (alcohol dehydrogenase 1B (class I), beta polypeptide)
- SYNE2 (spectrin repeat containing nuclear envelope protein 2)

Down-regulated or lower (156):
ABCE1, ACAA1, ADAM12, ADGRG1, AK4, ALDH3A1, AMD1, ANXA1, APOD, AQP3, ARHGDIB, AZGP1, BAALC, BCAT1, BHLHE41, C6orf62, CALB1, CAPN2, CBR3, CCDC86, CCL2, CCL4, CCND2, CD58, CD59,
CDC42EP3, CEMIP, CEP43, CFLAR, CNN3, COL6A2, COPS7A, CRABP2, CRYBG1, CRYZ, CST1, CTSS, CXCL1, CXCL10, CXCL11, CXCL12, CXCL14, CXCL6, CXCL8, CXCL9, DACT1, DCTD, DPYSL3, ECM1, EFS,
EGF, EIF5, ELF5, ENC1, FABP5, FABP7, FGFBP1, FHL2, FKBP11, FOLH1, FOSL1, GBP1, GBP2, GGH, GJA1, GREM1, GTF3A, HAPLN1, HMGCS1, ICAM1, IFI16, IFRD2, IGFBP3, IGHM, IGL,
IGLJ3, IL32, INHBA, KRT14, KRT17, KRT4, KRT5, LAMC2, LOX, LOXL1, LY6D, MAFF, MBNL1, MBOAT2, MFAP2, MICAL2, MICALL1, MLLT11, MMP7, MOK, MTMR2, MYC, MYL9, NBN, NFKBIA,
NIBAN1, NREP, OLFML3, P3H2, PDE4B, PEA15, PIGB, PKP1, PLAAT4, PLAU, PNMA2, POLE2, PRKD3, PRSS23, PSMB8, PSMB9, PYCR1, RASA1, RASGRP1, RCN1, RGS4, RHOBTB3, S100A11, S100A2, SEC14L1,
SEC22B, SERPINE1, SFRP1, SLC1A3, SMAGP, SPRY2, SRPX2, SUB1, SYNJ2, TACSTD2, TAGLN2, TCEAL4, TGFB1I1, TGFBI, TM4SF1, TNC, TNFAIP2, TNFAIP6, TPBG, TPM1, TPM4, TRIB2, TRIP6, VCAM1, WNT5A,
WNT5B, XBP1, XIST, XPO7, YTHDF1, YWHAE
